NAPB
Homo sapiens, Harmonizome dataset CM4AI KOLF21J CRISPRi Gene Perturbation Atlas

N-ethylmaleimide-sensitive factor attachment protein, beta.  (NCBI Entrez Gene Database, 63908)

Set type: gene perturbation
Association: gene-gene perturbation associations by differential expression of gene A following perturbation of gene B
Measurement: gene expression by RNA-seq

Increased expression (272):
PCDHGB1 AOC3 TEKT5 ASIC4 PARP10 TSPAN8 RERGL CLPSL2 OR14A16 HTRA4 C1QTNF1 SEMA3G APOBEC4 BTNL8 UGT1A7 LBHD1 HES3 CCDC17 GJB5 COL6A3 PAX2 ASB12 PLCD4 VWC2 MEPE
FOXO6 INSYN2B ADAM21 CHADL MYH7B ROBO4 FGL2 GIP DAPP1 MEIG1 PITX3 IL5RA SACK1A UGT1A8 SPINT4 ZNF648 SLC26A1 DNASE1L2 MIXL1 CX3CL1 CDCP2 KLRK1 AOC1 FETUB RLN1
FAM229A FAM216B ACVRL1 OCSTAMP MISP NUDT18 CX3CR1 DIO1 C1orf141 GADL1 REP15 DDX53 ITIH6 KCNRG RFPL2 ASGR2 ADGB MRC1 PRSS36 LITAFD CCDC198 EPOP NECTIN4 ALDOB ZAR1
UNC93A AVPR1A DUSP9 PDF ANO3 IQCF1 CALHM5 CFAP157 PPIAP39 SPMIP8 OOSP4A MYMK CFAP299 UBE2L5 TMEM225B CBY2 CFAP206 TERB1 DUSP29 TMEM190 STAC2 PRDM7 PCDHA1 DDX43 SYCP1
MEP1A WEE2 MS4A6E TMPRSS11D SLC6A18 ENPP6 CD7 AGTR1 RHOXF2 IRF8 SYT15 RNF183 LTF GPR83 PABPC1L2A GSC NPFF APOBEC1 STXBP4 PTP4A1 TNFRSF14 INHBB GPR17 KRT14 CXCR4
CXCR5 FAM163A EMX2 BPIFB1 C16orf78 NPHS2 CPA5 CLEC4G CD248 TRIM50 FAM209B TNR MAN2A2 ACCSL TBPL2 ECE2 VAX2 PCDHGB4 PDCL2 EBF4 CCDC158 CNTF ART1 RNF112 EDN3
C18orf63 C22orf42 NUPR1 PFN4 NYX IGIP GPR149 KCNA5 CASQ2 LAMB4 CNR2 DKK1 SYT5 BTG4 UPK1A TMPPE CD28 HSD11B1 VWA3B CDK20 ALS2CL KLK15 KLK6 KLK5 KLK3
CFAP61 SCNN1D DMRT1 PRSS33 DAPL1 GSDMA DNAH8 GPRC5D ITPKA ZPLD1 MLC1 FGF16 NPAS4 C10orf90 DEFB134 HTR4 ACKR2 FADS6 SLITRK1 APOL1 LAMP5 ALOX15B ASAH2 NIPAL4 KCNH3
PIK3C2G PRSS57 DUOXA1 RNF148 ATP6V0D2 PRSS50 ABHD2 TICAM1 ZNF718 ICA1L CYRIB OXTR DAGLA WASF1 CBLB SCD5 NPPA NUDT4 BMP6 DNAH1 LRG1 OR10A2 N4BP2 CYB5A PURG
CSNK2A1 GPR157 ATP5MK ZFP42 SELENOT TRIM5 PRAG1 S100A14 VPS35 RNF216 ZNF850 SEC24D UQCR10 RFX1 PLEC LMO3 LAMTOR2 SCYL2 ACLY GAP43 DNAAF5 GNG5 HECA CEP192 CLCN2
VPS37A ABCC8 CNTNAP1 KDM4B SUN1 FSTL5 ADAMTSL4 PDHX EHBP1 GPRASP2 EIF1AD SERPINI1 DPH1 SRRM2 TCP11L1 NOL4 RBMXL1 TIAM2 PRELID1 HEXB TXN MAP2K6

Decreased expression (120):
PSD4, CCDC22, MYL11, SLC22A31, CD68, LYST, ADAMTS2, TMEM229A, SPMIP9, C1QTNF2, CPZ, SLC43A2, LENG9, FCGBP, PLA2G10, CLCF1, PRODH, C8orf74, CCDC38, PCDH9, DRP2, LRRC66, HBZ, RSPH1, TNFSF4,
PDE7B, DUOX1, AQP3, MLIP, AMN, CHST14, TMBIM1, PCDHGA9, GOLGA6L7, NFKBID, GBX1, CHCT1, INSM1, TREH, SPATC1, LRRC37A, ANKRD52, TNNC1, CHRNA4, ADGRB1, BRI3BP, ARL6IP4, EFCAB8, ANXA11, SOD3,
HACD2, NEURL1B, POP1, GHITM, ID4, PCDHGC3, FHDC1, CDS2, TMED4, SLC25A10, LY6E, PIK3R2, BCL2L2, COX14, HCN4, CD163L1, RALGPS1, DNAI1, DPPA5, ZSCAN16, C1orf216, MMP9, TOE1, SLC35E2B, CDC42,
CCDC15, PCDHA9, GNB3, ETF1, H2BC11, TAGLN, PIDD1, AP1G1, KLHL17, ARL11, GEN1, CHPT1, CD74, MPST, TSPAN31, RANBP10, ASPNAT, RNF150, SPDYA, EID3, TCTN2, SMARCAD1, SHANK1, RPL10, PDE6G,
RORA, EPHA2, TRPM3, EFR3B, RTKN, TARS1, ZNF438, C2orf81, CCDC106, LAMA2, ALKBH5, PTPN5, TTC21B, NTN1, FOXO3B, UXS1, CREG1, LURAP1, RP1L1, NAPB
